Screen: Tumor cell response to immune checkpoint blockade in primary melanoma cell line, TIL (Tumor Infiltrating Lymphocyte) co-culture 4 Ratio of effector cells/target cells
Species: Homo sapiens
Database: BioGRID ORCS
Description: Hit genes are those whose KO results in increased proliferation in the presence of co-cultured T-cells . Perturbation of the gene confers immune evasion.
Cells: primary melanoma cell line (Melanoma Cell Line)
Setup: T cell exposure, 17 Days, TIL (Tumor Infiltrating Lymphocyte) co-culture 4 Ratio of effector cells/target cells
Phenotype: cell proliferation
Library: ICR (Immune Checkpoint Inhibitor) Targeted Library (CRISPRn, knockout, Cas9)
Format: Pool, positive selection
Genes scored: 248
Analysis: MaGeCK
Hit criterion: Score.2 (p-Value) < 0.05
Study: Frangieh CJ (2021), PMID 33649592

Hits (22):
- JAK2 (Janus kinase 2): MaGeCK Score 1.63e-06
- JAK1 (Janus kinase 1): MaGeCK Score 9.51e-06
- IFNGR1 (interferon gamma receptor 1): MaGeCK Score 1.25e-05
- STAT1 (signal transducer and activator of transcription 1): MaGeCK Score 5.78e-05
- B2M (beta-2-microglobulin): MaGeCK Score 7.43e-05
- IFNGR2 (interferon gamma receptor 2): MaGeCK Score 0.000179
- UBA52 (ubiquitin A-52 residue ribosomal protein fusion product 1): MaGeCK Score 0.00101
- CD274 (CD274 molecule): MaGeCK Score 0.00336
- HLA-A (major histocompatibility complex, class I, A): MaGeCK Score 0.00352
- WNT7A (Wnt family member 7A): MaGeCK Score 0.00582
- PPA1 (inorganic pyrophosphatase 1): MaGeCK Score 0.00905
- HLA-DRB5 (major histocompatibility complex, class II, DR beta 5): MaGeCK Score 0.0108
- CDH19 (cadherin 19): MaGeCK Score 0.016
- CDC123 (cell division cycle 123): MaGeCK Score 0.0189
- CD58 (CD58 molecule): MaGeCK Score 0.021
- HLA-H (major histocompatibility complex, class I, H (pseudogene)): MaGeCK Score 0.0224
- CD47 (CD47 molecule): MaGeCK Score 0.0241
- APOC2 (apolipoprotein C2): MaGeCK Score 0.0248
- HLA-B (major histocompatibility complex, class I, B): MaGeCK Score 0.025
- IRF4 (interferon regulatory factor 4): MaGeCK Score 0.0279
- TPRKB (TP53RK binding protein): MaGeCK Score 0.029
- SDC3 (syndecan 3): MaGeCK Score 0.0303
